# CPC004 HCC515 24H-rizatriptan benzoate-10.0

Organism: Homo sapiens
Source: Enrichr library LINCS L1000 Chem Pert
Set type: genes differentially expressed after treatment with a drug or compound
Resource: https://clue.io/

Up-regulated or higher (76):
ABCA4, ABCB6, ALOX5AP, APMAP, ARSD, ATP6V0A2, BAG3, C1QA, C1QB, C2CD5, CCKAR, CCL8, CCNB2, CDC14B, CEP290, CEP76, CPD, CPSF4, CRBN, DBI, DLD, DYNC1LI2, EDA2R, ENPP1, GMFB,
GNAI3, GNAT1, GNRHR, GRK6, HNRNPH2, IFT122, IFT20, IGF1R, IL6ST, IMPG1, INO80B, INTS9, ITGA4, JPT2, KATNA1, KIR3DL1, KLHL9, LGALS8, MAN2B1, MAP4K5, MYCBP2, NCR1, NFYA, NPRL3, NSDHL,
OSBPL7, PAX4, PCBD1, PEBP1, PGAM1, PKP3, PLCE1, PLXNA1, PNP, POLR2I, PPIL2, PPP1R14B, PRKG1, PRPF18, PSG3, RBM48, RFPL2, RFX1, RPL18, SNX11, STUM, TAFAZZIN, TBC1D1, TCTN1, TXNRD1,
YME1L1

Down-regulated or lower (44):
- ACTB (actin beta)
- ADCK2 (aarF domain containing kinase 2)
- AKR1C1 (aldo-keto reductase family 1 member C1)
- ALDH7A1 (aldehyde dehydrogenase 7 family member A1)
- AP3S2 (adaptor related protein complex 3 subunit sigma 2)
- ARL2BP (ARF like GTPase 2 binding protein)
- ATP2B1 (ATPase plasma membrane Ca2+ transporting 1)
- AURKA (aurora kinase A)
- BABAM2 (BRISC and BRCA1 A complex member 2)
- BAIAP2 (BAR/IMD domain containing adaptor protein 2)
- BEX4 (brain expressed X-linked 4)
- CACNB1 (calcium voltage-gated channel auxiliary subunit beta 1)
- CCDC33 (coiled-coil domain containing 33)
- CCR2 (C-C motif chemokine receptor 2)
- CDK16 (cyclin dependent kinase 16)
- CEP135 (centrosomal protein 135)
- CHN2 (chimerin 2)
- CLDN7 (claudin 7)
- COASY (Coenzyme A synthase)
- CREBBP (CREB binding lysine acetyltransferase)
- CYP2A7 (cytochrome P450 family 2 subfamily A member 7)
- DNAAF2 (dynein axonemal assembly factor 2)
- DPYD (dihydropyrimidine dehydrogenase)
- EHD1 (EH domain containing 1)
- EHMT1 (euchromatic histone lysine methyltransferase 1)
- ESRP2 (epithelial splicing regulatory protein 2)
- FBXW12 (F-box and WD repeat domain containing 12)
- GNB5 (G protein subunit beta 5)
- GOLGB1 (golgin B1)
- HDGFL3 (HDGF like 3)
- HOXA10 (homeobox A10)
- IGFBP1 (insulin like growth factor binding protein 1)
- IGFBP2 (insulin like growth factor binding protein 2)
- LHCGR (luteinizing hormone/choriogonadotropin receptor)
- LINC00588 (long independently transcribed non-coding RNA 588)
- OGDH (oxoglutarate dehydrogenase)
- PPP1R17 (protein phosphatase 1 regulatory subunit 17)
- PSMB1 (proteasome 20S subunit beta 1)
- SOX4 (SRY-box transcription factor 4)
- TNFRSF4 (TNF receptor superfamily member 4)
- XBP1 (X-box binding protein 1)
- ZNF148 (zinc finger protein 148)
- ZNF821 (zinc finger protein 821)
- ZNF83 (zinc finger protein 83)
